Organism: Homo sapiens
Source: Enrichr library LINCS L1000 Chem Pert
Set type: genes differentially expressed after treatment with a drug or compound
Resource: https://clue.io/

Up-regulated or higher (145):
BAP1 NOX4 PKP3 HDGFL3 P4HA2 DLEC1 SLC22A1 CALU RAD50 CA12 NPEPL1 COPS8 LEPR PLP1 C5 NRF1 MEAK7 CCND2 PRCP TAF4 REEP4 RASL12 FBXL12 ARHGAP28 EPOR
TMEM97 GYPA EDEM3 CCDC6 AK2 APOE DDAH1 KERA SPN ADAP1 COPS7B KCNK1 SERPINB3 NOLC1 BEX4 ZNF33B AP3S2 PRDM16 QTGAL SRPK3 CWH43 PPP1R14B NR0B2 ZNF91 SRC
RASGRF1 PRX CMPK1 NPM1 TAF1A OGFOD3 ARF3 CCT8 SPPL2B DERA CCKBR IGFBP1 UBE2C SOX11 RFPL2 CALD1 SLC30A10 ALAD SMC1A PLSCR2 PLXDC1 INKA2 EIF4EBP2 C6orf62 GET3
GZMH SERPINB13 HIGD1B AURKA VAPB SLC38A7 NR0B1 FAM174C RPA1 RFX1 PAGR1 HLA-DRA FOXC2 BCL7C CPNE3 EI24 H2BC4 TAX1BP1 PLXNB1 RNASEH2A FBXO24 CHMP4A BFSP2 C1orf116 SYTL2
COL1A1 ERBB3 DCLK1 NPHS1 DYRK2 ARHGAP35 RREB1 ATP2B3 NOTCH1 HAB1 SQLE CACNB2 EGFR TJP1 AASS GALNS ARID1A ANKRD10 PREPL ODR4 NCR3 ATP2B2 PNP LAP3 CCL25
HTR3A GABRB2 PODXL MEIS3P1 GOLGA2 CYB561 COL18A1 EDA YWHAE PTMA ATP6V0A2 SLC29A1 MIS18A LHCGR NRXN2 C11orf71 GM2A CTRB2 ATP2C1 TLCD3A

Down-regulated or lower (48):
- ELF5 (E74 like ETS transcription factor 5)
- AMMECR1 (AMMECR nuclear protein 1)
- HAMP (hepcidin antimicrobial peptide)
- BPHL (biphenyl hydrolase like)
- CLEC7A (C-type lectin domain containing 7A)
- BAMBI (BMP and activin membrane bound inhibitor)
- ATP6V1D (ATPase H+ transporting V1 subunit D)
- HHLA1 (HHLA1 neighbor of OC90)
- DMAC2L (distal membrane arm assembly component 2 like)
- FGA (fibrinogen alpha chain)
- RECK (reversion inducing cysteine rich protein with kazal motifs)
- GNPDA1 (glucosamine-6-phosphate deaminase 1)
- PPP2R3C (protein phosphatase 2 regulatory subunit B''gamma)
- JMJD6 (jumonji domain containing 6, arginine demethylase and lysine hydroxylase)
- MTCL1 (microtubule crosslinking factor 1)
- GATA3 (GATA binding protein 3)
- FMO2 (flavin containing dimethylaniline monoxygenase 2)
- CUL9 (cullin 9)
- CDHR1 (cadherin related family member 1)
- AP3D1 (adaptor related protein complex 3 subunit delta 1)
- MYO1F (myosin IF)
- B3GALT1 (beta-1,3-galactosyltransferase 1)
- AKTIP (AKT interacting protein)
- ACSF2 (acyl-CoA synthetase family member 2)
- ALMS1 (ALMS1 centrosome and basal body associated protein)
- RTN2 (reticulon 2)
- LYRM1 (LYR motif containing 1)
- ARIH2 (ariadne RBR E3 ubiquitin protein ligase 2)
- DPY19L2P2 (DPY19L2 pseudogene 2)
- FTSJ1 (FtsJ RNA 2'-O-methyltransferase 1)
- GAR1 (GAR1 ribonucleoprotein)
- CSPG5 (chondroitin sulfate proteoglycan 5)
- SH3BP5 (SH3 domain binding protein 5)
- CYP1A1 (cytochrome P450 family 1 subfamily A member 1)
- EPRS1 (glutamyl-prolyl-tRNA synthetase 1)
- EIF3M (eukaryotic translation initiation factor 3 subunit M)
- TMEM243 (transmembrane protein 243)
- RAB21 (RAB21, member RAS oncogene family)
- CDK5RAP3 (CDK5 regulatory subunit associated protein 3)
- TBP (TATA-box binding protein)
- NR1H2 (nuclear receptor subfamily 1 group H member 2)
- ADCY2 (adenylate cyclase 2)
- RUVBL1 (RuvB like AAA ATPase 1)
- ZNF148 (zinc finger protein 148)
- ZNF318 (zinc finger protein 318)
- ERLIN1 (ER lipid raft associated 1)
- FAM50A (family with sequence similarity 50 member A)
- GCAT (glycine C-acetyltransferase)

Gene list: CPC014 HA1E 6H-s1120-10.0
